Organism: Homo sapiens
Source: Harmonizome dataset Tahoe Therapeutics Tahoe 100M Perturbation Atlas
Set type: drug perturbation
Association: gene-drug perturbation associations by differential expression of gene following drug perturbation
Measurement: gene expression by RNA-seq

Increased expression (100):
MYH9, HSP90AB1, COL6A3, DCBLD2, SOD2, HDAC9, MSN, VCAN, HIVEP2, SPTBN1, PPP1R15A, SMAD3, TRIO, BNIP3, EEF2, EEF1A1, RPS2, THBS1, AHNAK, ZBTB38, IGFN1, CD44, EXT1, PLOD2, USP9X,
RPL3, APLP2, HSP90AA1, ASPH, HUWE1, FLNA, NEDD4L, ITGA2, VEGFA, BICC1, SVIL, CEP250, HSPA8, SRRM2, NR3C1, ETS1, ATP2B1, TNIP1, NFE2L1, ZSWIM6, LAMC1, GOLGB1, EIF4G2, TPM3, LOC112694756,
CUL4B, DUSP10, NAV2, PABPC1, YWHAZ, EEF1G, ANKRD1, STAT1, RUNX1, KYNU, PKM, PRKDC, NONO, AKAP12, TMSB4X, PPFIBP1, NUMA1, RND3, HNRNPA2B1, TBC1D8, APP, GLIS3, SQSTM1, AHR, PLEC,
ATXN1, ZMIZ1, MYL6, LDHA, STC1, OPTN, WWTR1, PPARD, GPC6, ITGB1, WWOX, SPTAN1, ARRDC3, HNRNPA1, BRD2, SHB, SOX9, MBNL1, HSPD1, SFTPA2, VCL, TUT7, RPS18, SMC1A, DYNC1H1

Decreased expression (100):
VIM, HLA-B, TPT1, GAPDH, PTMA, IER3, FTL, TMSB10, UGCG, RPS24, NDRG1, BTG1, ZMYND8, HSPA5, SPARC, IGFBP3, WSB1, CTSD, RPL35A, P4HA2, MARCKS, SCD, RPLP2, RPS23, RPLP1,
RBPJ, PAPPA, DIAPH2, ARFGAP3, RPL36A, HLA-A, GNAS, COL1A1, KPNB1, RPS13, CADM1, TANC2, UBE2E2, ACSL4, HLA-E, PNRC1, NT5C2, CLMP, AKT3, DLG1, ZFP36L1, TPM4, RPS25, ZCCHC7, RPL38,
ENO2, FBXO11, MT2A, RPL27A, RPS21, RABGEF1, VDAC1, NAMPT, HMGA1, RAI14, QKI, RPL31, RPL34, RPL7A, RPL28, NPEPPS, RPL9, FRMPD4, S100A9, SLC38A1, IFITM3, KHDRBS1, ZFAND3, ARID4B, RPS16,
TRPC4AP, RPS29, WDR45B, DDX17, BNC2, THOC2, P4HB, LOX, CASK, PHF21A, SLC25A36, RPS6, CELF1, FUS, CNOT2, RAB7A, KDM3A, BIRC6, KDM5B, PTP4A2, PFKFB4, RAB1A, RPS8, ELL2, NUFIP2

Gene list: Anastrozole_SNU-423
Anastrozole perturbation in SNU-423 cell line (Tahoe Therapeutics)
